clofibrate-263
Homo sapiens, Harmonizome dataset CMAP Signatures of Differentially Expressed Genes for Small Molecules

Set type: small molecule perturbation
Association: gene-small molecule associations by differential expression of gene following small molecule perturbation
Measurement: gene expression by microarray

Increased expression (97):
ICAM1, PIP5K1A, MYBPC3, BCAM, HDC, ATM, ESR1, KALRN, CCNK, NF1, ATXN2L, LCN2, CASR, BCL11A, KRT6B, PACS1, RPLP2, DRP2, ADAMTSL4, LINC00652, CTDSPL, HTR6, FOSL2, FNDC3A, TNK2,
KIF25, MPPE1, NOX1, PAIP2B, CASP10, NBL1, MTERF4, L1CAM, ENG, IL15RA, ZFP36L1, EFNB3, MED18, HEXA, HLF, ARSF, CYP2J2, CNPPD1, HTR1B, DCAF8, AP3D1, FCN2, ATP6V0A1, TXNL4A, IL21R,
SLC30A5, EIF4EBP2, MEFV, ARFRP1, IL5RA, MICALL1, KHSRP, GYPC, ADAP1, BMAL1, NNAT, KIR3DS1, DEF6, TP53I11, HCN2, CARD9, DCSTAMP, PLPPR2, GRIN1, PTPN7, EHD1, TAOK2, DMWD, ZNF318, DNASE1L2,
PLXNB3, PTGDS, SIGLEC7, MLXIPL, VRK3, FAM107A, ECE1, AKT2, LHB, CHI3L1, VDR, MLXIP, FCGR1BP, SNTB1, MALL, CCL18, TLN2, PPP1R37, ADAMTS2, MAP1A, MAP3K12, SMAD3

Decreased expression (98):
ZNF140, ZNF492, ZNF701, ACTN4, TRMU, BICRA, ZCWPW1, WT1-AS, ZNF134, ZNF107, CHD2, TOPORS, PGBD5, TANC2, TREM1, KDM8, ASCC1, KIFAP3, RIMBP2, DYRK4, CEBPE, SPRR3, LBR, B3GNT3, NAA50,
ZNF639, ZNF668, NPY1R, SGTA, DGKD, MFGE8, GALNT12, PTK6, BRME1, RPL10L, DSG2, FTCD, MBIP, MVP, GPR19, YJU2, CDK5RAP2, POGLUT1, CACNG2, MUC2, USP18, JMJD4, GDF5, FGR, LIN7B,
PCF11, ZDHHC8BP, GTF3C5, ITGA5, PARG, ANGPT4, LRP4, PLGRKT, CYP2B7P, KCNQ4, NPPB, PITPNM1, CILK1, PPARG, PRDM14, AQP8, IL10RA, PIN1, MMP3, STAT5A, ZNF516, SGCE, ZC4H2, PPP4R3B, TMEM165,
IL13, RPL23AP7, ASIP, IL36RN, SIL1, MIR22HG, KBTBD4, GTF2F2, VPS4B, ZNF180, RNF141, GCM1, SCARA3, IRGC, AHR, PLEKHA2, DGAT1, DHX8, IFI27, FCHSD2, CENPQ, ASGR2, GNE
